CPC006 DV90 6H-piplartine-10.0
Homo sapiens, Enrichr library LINCS L1000 Chem Pert

Set type: genes differentially expressed after treatment with a drug or compound
Resource: https://clue.io/

Up-regulated or higher (79):
- ADH5 (alcohol dehydrogenase 5 (class III), chi polypeptide)
- AGRN (agrin)
- AKR1B1 (aldo-keto reductase family 1 member B)
- ALOX5AP (arachidonate 5-lipoxygenase activating protein)
- ATP6V0A1 (ATPase H+ transporting V0 subunit a1)
- AURKA (aurora kinase A)
- AVEN (apoptosis and caspase activation inhibitor)
- BSPRY (B-box and SPRY domain containing)
- C11orf71 (chromosome 11 open reading frame 71)
- C2orf68 (chromosome 2 open reading frame 68)
- C2orf72 (chromosome 2 open reading frame 72)
- C5 (complement C5)
- CACTIN (cactin, spliceosome C complex subunit)
- CALU (calumenin)
- CAPN10 (calpain 10)
- CCDC59 (coiled-coil domain containing 59)
- CD40 (CD40 molecule)
- CD55 (CD55 molecule (Cromer blood group))
- CDC45 (cell division cycle 45)
- CENPC (centromere protein C)
- CEP104 (centrosomal protein 104)
- CHD7 (chromodomain helicase DNA binding protein 7)
- CHD8 (chromodomain helicase DNA binding protein 8)
- CLCN4 (Cl-/H+ antiporter 4)
- CORO1A (coronin 1A)
- CYLD (CYLD lysine 63 deubiquitinase)
- CYP4F2 (cytochrome P450 family 4 subfamily F member 2)
- DCAF11 (DDB1 and CUL4 associated factor 11)
- DICER1 (dicer 1, ribonuclease III)
- DMAC2 (distal membrane arm assembly component 2)
- DOCK6 (dedicator of cytokinesis 6)
- DVL1 (dishevelled segment polarity protein 1)
- EDEM2 (ER degradation enhancing alpha-mannosidase like protein 2)
- EFR3B (EFR3 homolog B)
- EML3 (EMAP like 3)
- ENTREP3 (endosomal transmembrane epsin interactor 3)
- FAM53B (family with sequence similarity 53 member B)
- FN1 (fibronectin 1)
- GRIK1 (glutamate ionotropic receptor kainate type subunit 1)
- HSP90B1 (heat shock protein 90 beta family member 1)
- HTRA2 (HtrA serine peptidase 2)
- HTT (huntingtin)
- IL12A (interleukin 12A)
- INVS (inversin)
- IQCH (IQ motif containing H)
- ISG20 (interferon stimulated exonuclease gene 20)
- ITGB2 (integrin subunit beta 2)
- ITIH4 (inter-alpha-trypsin inhibitor heavy chain 4)
- JAK3 (Janus kinase 3)
- KTN1 (kinectin 1)
- LAP3 (leucine aminopeptidase 3)
- MEAK7 (MTOR associated protein MEAK7)
- MELK (maternal embryonic leucine zipper kinase)
- NEU2 (neuraminidase 2)
- NOX1 (NADPH oxidase 1)
- NOX4 (NADPH oxidase 4)
- NPHS1 (NPHS1 adhesion molecule, nephrin)
- NPHS2 (NPHS2 stomatin family member, podocin)
- NPRL3 (NPR3 like, GATOR1 complex subunit)
- NR0B1 (nuclear receptor subfamily 0 group B member 1)
- NR0B2 (nuclear receptor subfamily 0 group B member 2)
- NREP (neuronal regeneration related protein)
- P2RY2 (purinergic receptor P2Y2)
- PAGR1 (PAXIP1 associated glutamate rich protein 1)
- PPFIBP2 (PPFIB scaffold protein 2)
- PPIA (peptidylprolyl isomerase A)
- PRCP (prolylcarboxypeptidase)
- PSMB1 (proteasome 20S subunit beta 1)
- PTK2B (protein tyrosine kinase 2 beta)
- SASH3 (SAM and SH3 domain containing 3)
- SH3BP5 (SH3 domain binding protein 5)
- SLC27A3 (solute carrier family 27 member 3)
- TCP10L3 (t-complex 10 like 3 (pseudogene))
- THRA (thyroid hormone receptor alpha)
- TNFRSF11B (TNF receptor superfamily member 11b)
- UBE3B (ubiquitin protein ligase E3B)
- UBQLN2 (ubiquilin 2)
- VAMP4 (vesicle associated membrane protein 4)
- ZFAND5 (zinc finger AN1-type containing 5)

Down-regulated or lower (57):
- ADCY9 (adenylate cyclase 9)
- AHNAK (AHNAK nucleoprotein)
- AKT3 (AKT serine/threonine kinase 3)
- ANAPC5 (anaphase promoting complex subunit 5)
- ANK2 (ankyrin 2)
- ANKRD46 (ankyrin repeat domain 46)
- APC2 (APC regulator of Wnt signaling pathway 2)
- APMAP (adipocyte plasma membrane associated protein)
- APOOL (apolipoprotein O like)
- ARAP2 (ArfGAP with RhoGAP domain, ankyrin repeat and PH domain 2)
- ARHGEF15 (Rho guanine nucleotide exchange factor 15)
- ARTN (artemin)
- ASF1B (anti-silencing function 1B histone chaperone)
- ASMT (acetylserotonin O-methyltransferase)
- ATP2C1 (ATPase secretory pathway Ca2+ transporting 1)
- BAG5 (BAG cochaperone 5)
- BECN1 (beclin 1)
- BYSL (bystin like)
- CARMIL1 (capping protein regulator and myosin 1 linker 1)
- CCL19 (C-C motif chemokine ligand 19)
- CDC14B (cell division cycle 14B)
- CDC34 (cell division cycle 34, ubiquitin conjugating enzyme)
- CENPM (centromere protein M)
- CHCHD7 (coiled-coil-helix-coiled-coil-helix domain containing 7)
- CHD3 (chromodomain helicase DNA binding protein 3)
- CLIC4 (CLIC family member 4)
- COPB2 (coat protein complex I subunit beta 2)
- CYP3A43 (cytochrome P450 family 3 subfamily A member 43)
- DAXX (death domain associated protein)
- DIAPH1 (diaphanous related formin 1)
- DSP (desmoplakin)
- EHD1 (EH domain containing 1)
- ELK4 (ETS transcription factor ELK4)
- ENPP1 (ectonucleotide pyrophosphatase/phosphodiesterase 1)
- FBXO11 (F-box protein 11)
- GABRA4 (gamma-aminobutyric acid type A receptor subunit alpha4)
- GATA4 (GATA binding protein 4)
- GINS1 (GINS complex subunit 1)
- GNL3L (G protein nucleolar 3 like)
- GTF2I (general transcription factor IIi)
- HLA-DRA (major histocompatibility complex, class II, DR alpha)
- HTR3A (5-hydroxytryptamine receptor 3A)
- JADE2 (jade family PHD finger 2)
- MACROH2A1 (macroH2A.1 histone)
- MAMLD1 (mastermind like domain containing 1)
- MSH6 (mutS homolog 6)
- OPLAH (5-oxoprolinase, ATP-hydrolysing)
- PCM1 (pericentriolar material 1)
- PGRMC1 (progesterone receptor membrane component 1)
- PPP2R5D (protein phosphatase 2 regulatory subunit B'delta)
- PRL (prolactin)
- SESN1 (sestrin 1)
- SLC38A6 (solute carrier family 38 member 6)
- SMNDC1 (survival motor neuron domain containing 1)
- TMEM230 (transmembrane protein 230)
- VAV3 (vav guanine nucleotide exchange factor 3)
- YWHAE (tyrosine 3-monooxygenase/tryptophan 5-monooxygenase activation protein epsilon)
